Organism: Homo sapiens
Source: Harmonizome dataset Carcinogenome Chemical Perturbation Carcinogenicity Signatures
Set type: small molecule perturbation
Association: gene-small molecule perturbation associations by differential expression of gene following small molecule perturbation
Measurement: gene expression by L1000 assay

Increased expression (45):
- CARMIL1 (capping protein regulator and myosin 1 linker 1)
- RAB21 (RAB21, member RAS oncogene family)
- CASP2 (caspase 2)
- SSR3 (signal sequence receptor subunit 3)
- CASP7 (caspase 7)
- IGHMBP2 (immunoglobulin mu DNA binding protein 2)
- ZFC3H1 (zinc finger C3H1-type containing)
- TIPARP (TCDD inducible poly(ADP-ribose) polymerase)
- MTA2 (metastasis associated 1 family member 2)
- DCUN1D4 (defective in cullin neddylation 1 domain containing 4)
- NUTF2 (nuclear transport factor 2)
- ZMIZ1 (zinc finger MIZ-type containing 1)
- PACSIN3 (protein kinase C and casein kinase substrate in neurons 3)
- GADD45A (growth arrest and DNA damage inducible alpha)
- NISCH (nischarin)
- IL1B (interleukin 1 beta)
- SYNGAP1 (synaptic Ras GTPase activating protein 1)
- HNRNPH1 (heterogeneous nuclear ribonucleoprotein H1)
- CCNL1 (cyclin L1)
- TXNL4B (thioredoxin like 4B)
- PCDHB11 (protocadherin beta 11)
- CDC25B (cell division cycle 25B)
- FBXL12 (F-box and leucine rich repeat protein 12)
- SEC61A2 (SEC61 translocon subunit alpha 2)
- CTNNB1 (catenin beta 1)
- STRN3 (striatin 3)
- FOS (Fos proto-oncogene, AP-1 transcription factor subunit)
- ZC3H4 (zinc finger CCCH-type containing 4)
- MDM4 (MDM4 regulator of p53)
- SMU1 (SMU1 DNA replication regulator and spliceosomal factor)
- CEPT1 (choline/ethanolamine phosphotransferase 1)
- ITGA7 (integrin subunit alpha 7)
- P2RY2 (purinergic receptor P2Y2)
- SIRAL2 (SIR2 antiphage like 2)
- RIN1 (Ras and Rab interactor 1)
- COX6A2 (cytochrome c oxidase subunit 6A2)
- ABHD3 (abhydrolase domain containing 3, phospholipase)
- RPP38 (ribonuclease P/MRP subunit p38)
- HEG1 (heart development protein with EGF like domains 1)
- DUSP11 (dual specificity phosphatase 11)
- CTNNAL1 (catenin alpha like 1)
- WDR4 (WDR4 tRNA N7-guanosine methyltransferase non-catalytic subunit)
- CAPN1 (calpain 1)
- TOMM22 (translocase of outer mitochondrial membrane 22)
- HNRNPL (heterogeneous nuclear ribonucleoprotein L)

Decreased expression (45):
- PRPF4 (pre-mRNA splicing tri-snRNP complex factor PRPF4)
- AKR7A2 (aldo-keto reductase family 7 member A2)
- HMG20B (high mobility group 20B)
- CCNB1 (cyclin B1)
- BASP1 (brain abundant membrane attached signal protein 1)
- FBXO21 (F-box protein 21)
- RALGDS (ral guanine nucleotide dissociation stimulator)
- COPS7A (COP9 signalosome subunit 7A)
- TAC4 (tachykinin precursor 4)
- PPP2R5E (protein phosphatase 2 regulatory subunit B'epsilon)
- CLPX (caseinolytic mitochondrial matrix peptidase chaperone subunit X)
- CD81 (CD81 molecule)
- TM9SF2 (transmembrane 9 superfamily member 2)
- NCAPD2 (non-SMC condensin I complex subunit D2)
- PPIE (peptidylprolyl isomerase E)
- TNPO1 (transportin 1)
- AKR1A1 (aldo-keto reductase family 1 member A1)
- AKR7A3 (aldo-keto reductase family 7 member A3)
- TOMM70 (translocase of outer mitochondrial membrane 70)
- MALT1 (MALT1 paracaspase)
- RGS2 (regulator of G protein signaling 2)
- ASCC1 (activating signal cointegrator 1 complex subunit 1)
- SLC31A1 (solute carrier family 31 member 1)
- GPN3 (GPN-loop GTPase 3)
- AGGF1 (angiogenic factor with G-patch and FHA domains 1)
- CD320 (CD320 molecule)
- CAPZB (capping actin protein of muscle Z-line subunit beta)
- PPP2R3C (protein phosphatase 2 regulatory subunit B''gamma)
- SRFBP1 (serum response factor binding protein 1)
- SREK1IP1 (SREK1 interacting protein 1)
- ARB2A (ARB2 cotranscriptional regulator A)
- MAPKAP1 (MAPK associated protein 1)
- PHB2 (prohibitin 2)
- MLF2 (myeloid leukemia factor 2)
- TBC1D4 (TBC1 domain family member 4)
- EIF3I (eukaryotic translation initiation factor 3 subunit I)
- METTL9 (methyltransferase 9, His-X-His N1(pi)-histidine)
- COTL1 (coactosin like F-actin binding protein 1)
- PITPNC1 (phosphatidylinositol transfer protein cytoplasmic 1)
- KIF1B (kinesin family member 1B)
- DIABLO (diablo IAP-binding mitochondrial protein)
- ADGRE2 (adhesion G protein-coupled receptor E2)
- BCAP31 (B cell receptor associated protein 31)
- STX8 (syntaxin 8)
- DPM3 (dolichyl-phosphate mannosyltransferase subunit 3, regulatory)

Gene list: CRCGN015_MCF10A.WT.HP_24H:B20
dibenz(a,h)anthracene 32.86 um perturbation at 24 h in MCF10A.WT.HP (Carcinogenome)
